# LJP005 PC3 24H-withaferin-a-3.33

Organism: Homo sapiens
Source: Enrichr library LINCS L1000 Chem Pert
Set type: genes differentially expressed after treatment with a drug or compound
Resource: https://clue.io/

Up-regulated or higher (164):
ABHD4, ADAM17, ADAMTS1, ADAMTS5, ADM, AKR1C1, AKR1C2, AKR1C3, ANGPT1, ARIH1, ARMCX3, ATF3, ATP2B1, ATP6V1C1, AVPI1, BACH1, C21orf91, CA2, CADM1, CBLB, CCN2, CD55, CDK6, CDKN1A, CDKN1C,
CEBPD, CIDEC, CITED2, CLEC3B, CREB5, CREM, CRISPLD2, CTH, CYLD, DDIT3, DDIT4, DNAJB1, DNAJB2, DNAJC6, DUSP1, DYRK3, EAPP, EGFR, EGR1, ELL2, EPHX1, ETS1, F13A1, FOS, FOSB,
FOSL2, FOXO4, FRS2, GAB2, GABARAPL1, GADD45A, GADD45B, GFPT1, GHR, GLA, GLS, GULP1, H2BC21, H3C10, HERPUD1, HMGCS1, HMOX1, HSPA13, HSPA1A, HSPA6, HSPB8, IER2, IFRD1, IGHMBP2, IGKV1-5,
IGKV4-1, IL6, INSIG1, JUND, KDM5B, KIDINS220, KLF4, KLF6, KLHL21, KLHL24, KLK5, KRT6B, LPIN1, MAP1LC3B, MAP7, MAPRE2, MCL1, MCOLN1, ME1, MIR22HG, MLLT11, MMP19, MT1M, NEAT1, NEDD4L,
NEU1, NFATC1, NOAZFP, NOTCH2NLA, NPC1, NR4A1, NUPR1, ODC1, OGA, P4HA2, PCSK5, PDGFA, PEG3, PELI1, PELI2, PMAIP1, PPP1R15A, PPP2CB, PROM1, PSME4, QPRT, RAB32, RALA, RB1CC1, RBP4,
RHOB, RHOQ, RIOK3, RIT1, RNMT, RRAGD, RYBP, SAT1, SC5D, SEC24A, SELENOP, SIK3, SLC30A1, SLC38A1, SLC39A14, SLC39A8, SLC3A2, SLC7A11, SPAG9, SPTLC2, SQSTM1, STAM, TAF1D, TCP11L1, TEX10,
TFDP2, TLE4, TP53BP2, TUBB2A, TUFT1, UPF2, VNN1, WIPI1, WSB1, WT1, ZFP36, ZNF274, ZNF331, ZSCAN18

Down-regulated or lower (139):
- HES1 (hes family bHLH transcription factor 1)
- ACP6 (acid phosphatase 6, lysophosphatidic)
- TNS3 (tensin 3)
- PLAAT4 (phospholipase A and acyltransferase 4)
- CD24 (CD24 molecule)
- DBI (diazepam binding inhibitor, acyl-CoA binding protein)
- FERMT1 (FERM domain containing kindlin 1)
- UBE2C (ubiquitin conjugating enzyme E2 C)
- ATP5ME (ATP synthase membrane subunit e)
- CDC25B (cell division cycle 25B)
- PBK (PDZ binding kinase)
- CRELD2 (CRELD disulfide isomerase 2)
- TSEN2 (tRNA splicing endonuclease subunit 2)
- TGM2 (transglutaminase 2)
- GPSM2 (G protein signaling modulator 2)
- MKI67 (marker of proliferation Ki-67)
- LOXL1 (lysyl oxidase like 1)
- PEBP1 (phosphatidylethanolamine binding protein 1)
- TGFB1I1 (transforming growth factor beta 1 induced transcript 1)
- RRM2 (ribonucleotide reductase regulatory subunit M2)
- DKK1 (dickkopf Wnt signaling pathway inhibitor 1)
- S100A4 (S100 calcium binding protein A4)
- CSTA (cystatin A)
- PDIA4 (protein disulfide isomerase family A member 4)
- MAD2L1 (mitotic arrest deficient 2 like 1)
- CCDC85B (coiled-coil domain containing 85B)
- PSMB8 (proteasome 20S subunit beta 8)
- CAPG (capping actin protein, gelsolin like)
- CCNF (cyclin F)
- NEK2 (NIMA related kinase 2)
- CKAP4 (cytoskeleton associated protein 4)
- ENC1 (ectodermal-neural cortex 1)
- CAMK2N1 (calcium/calmodulin dependent protein kinase II inhibitor 1)
- GTSE1 (G2 and S-phase expressed 1)
- DLGAP5 (DLG associated protein 5)
- MCM4 (minichromosome maintenance complex component 4)
- LMO2 (LIM domain only 2)
- SORD (sorbitol dehydrogenase)
- INTS3 (integrator complex subunit 3)
- MYB (MYB proto-oncogene, transcription factor)
- KIF20A (kinesin family member 20A)
- C3 (complement C3)
- SULF1 (sulfatase 1)
- F2R (coagulation factor II thrombin receptor)
- MANSC1 (MANSC domain containing 1)
- AURKB (aurora kinase B)
- CEP55 (centrosomal protein 55)
- TMEM158 (transmembrane protein 158)
- ALDH7A1 (aldehyde dehydrogenase 7 family member A1)
- PLK1 (polo like kinase 1)
- CP (ceruloplasmin)
- TMEM47 (transmembrane protein 47)
- IGFBP7 (insulin like growth factor binding protein 7)
- PSRC1 (proline and serine rich coiled-coil 1)
- NT5E (5'-nucleotidase ecto)
- IL1B (interleukin 1 beta)
- SLC16A3 (solute carrier family 16 member 3)
- ALDH1A3 (aldehyde dehydrogenase 1 family member A3)
- MYOF (myoferlin)
- JADE2 (jade family PHD finger 2)
- SORBS3 (sorbin and SH3 domain containing 3)
- ETV1 (ETS variant transcription factor 1)
- PBX1 (PBX homeobox 1)
- CRYBG1 (crystallin beta-gamma domain containing 1)
- PTTG1 (PTTG1 regulator of sister chromatid separation, securin)
- DPYSL2 (dihydropyrimidinase like 2)
- AMIGO2 (adhesion molecule with Ig like domain 2)
- MREG (melanoregulin)
- COG2 (component of oligomeric golgi complex 2)
- ARHGDIB (Rho GDP dissociation inhibitor beta)
- SPDEF (SAM pointed domain containing ETS transcription factor)
- LRIG1 (leucine rich repeats and immunoglobulin like domains 1)
- ACOX2 (acyl-CoA oxidase 2)
- PODXL (podocalyxin like)
- ALCAM (activated leukocyte cell adhesion molecule)
- PADI2 (peptidyl arginine deiminase 2)
- NRN1 (neuritin 1)
- LIPA (lipase A, lysosomal acid type)
- CCND2 (cyclin D2)
- NR2F1 (nuclear receptor subfamily 2 group F member 1)
- HMMR (hyaluronan mediated motility receptor)
- H4C3 (H4 clustered histone 3)
- NUP37 (nucleoporin 37)
- IL1RN (interleukin 1 receptor antagonist)
- CDK1 (cyclin dependent kinase 1)
- A2M (alpha-2-macroglobulin)
- PCLAF (PCNA clamp associated factor)
- HMGA2 (high mobility group AT-hook 2)
- CA12 (carbonic anhydrase 12)
- TMPRSS4 (transmembrane serine protease 4)
- BIK (BCL2 interacting killer)
- CADPS2 (calcium dependent secretion activator 2)
- PCCB (propionyl-CoA carboxylase subunit beta)
- TIAM1 (TIAM Rac1 associated GEF 1)
- BUB1 (BUB1 mitotic checkpoint serine/threonine kinase)
- RBMX (RNA binding motif protein X-linked)
- PTPRN2 (protein tyrosine phosphatase receptor type N2)
- YKT6 (YKT6 vesicular SNARE protein)
- ADGRG1 (adhesion G protein-coupled receptor G1)
- S100A6 (S100 calcium binding protein A6)
- THYN1 (thymocyte nuclear protein 1)
- MGP (matrix Gla protein)
- HADH (hydroxyacyl-CoA dehydrogenase)
- GALNT12 (polypeptide N-acetylgalactosaminyltransferase 12)
- TMX4 (thioredoxin related transmembrane protein 4)
- STEAP3 (STEAP3 metalloreductase)
- ALOX5 (arachidonate 5-lipoxygenase)
- ADD3 (adducin 3)
- ANO1 (anoctamin 1)
- SCD5 (stearoyl-CoA desaturase 5)
- NPY1R (neuropeptide Y receptor Y1)
- PDE4B (phosphodiesterase 4B)
- PSMB9 (proteasome 20S subunit beta 9)
- CDH3 (cadherin 3)
- IFI16 (interferon gamma inducible protein 16)
- LAMB1 (laminin subunit beta 1)
- SPARC (secreted protein acidic and cysteine rich)
- TFDP1 (transcription factor Dp-1)
- TOP2A (DNA topoisomerase II alpha)
- PRKCH (protein kinase C eta)
- SEPTIN9 (septin 9)
- UQCRC2 (ubiquinol-cytochrome c reductase core protein 2)
- ARAP3 (ArfGAP with RhoGAP domain, ankyrin repeat and PH domain 3)
- CHI3L1 (chitinase 3 like 1)
- CFH (complement factor H)
- BIRC5 (baculoviral IAP repeat containing 5)
- CTSH (cathepsin H)
- ESR1 (estrogen receptor 1)
- SERPINE2 (serpin family E member 2)
- NMU (neuromedin U)
- FBP1 (fructose-bisphosphatase 1)
- RARRES1 (retinoic acid receptor responder 1)
- SH3YL1 (SH3 and SYLF domain containing 1)
- PLAT (plasminogen activator, tissue type)
- LMNB1 (lamin B1)
- CCNA2 (cyclin A2)
- FOXM1 (forkhead box M1)
- DPYD (dihydropyrimidine dehydrogenase)
- NRP1 (neuropilin 1)
